# Sodium Orthovanadate-83 mg/kg in CMC-Rat-Kidney-3d

Organism: Rattus norvegicus
Source: Enrichr library DrugMatrix
Set type: genes differentially expressed in rat or human cells and tissues after a compound
Resource: https://ntp.niehs.nih.gov/drugmatrix/

Up-regulated or higher (311):
Cd63 Adh1c Atp5mc2 Hif1a Scoc Eif2s1 Cfl1 Trir Tgoln2 Cyp2e1 Osgin1 Ciao2b Kdelr2 Zfp638 Chd1l Rbm39 Mtmr6 Slc22a1 Ivns1abp Wdr1 Tmbim6 Slc38a2 Spp1 Atp1b1 Yars1
Srsf5 Junb Ammecr1l Tmem14c Ubr5 Timm13 C5h1orf210 Ahcy Gclm Tff3 Psmb3 Nat8f3 Rpsa Tnfrsf12a Cltc Rexo2 Ier2 Acsl4 Popdc2 Eif5 Acta2 Pts Vegfa Tmem252 Arl6ip5
Sptbn1 Pacc1 Slc3a1 Nek7 Dusp5 Ephx2 Zfp36 Tm9sf2 Eif4a1 Atf3 Vmp1 Pfdn5 Tubb4b S100a16 Ccn2 Gdi2 Serp1 Areg Entpd4 Tgif1 Rpl10 Psmb4 Vps25 Ppfia4 Serf2
Gprc5c Ube2b Cnppd1 Itprid2 Slc20a1 Zfp36l1 Id1 Psmc2 Ubl3 Pef1 Abhd17c Npm1 Clns1a Hnmt Alkbh3 Hypk Emc10 Crb3 RGD1561181 Cxcl10 Cstb Xpo1 Enpep Rpl39 Ankrd37
Il33 Gadd45a Timm10 Actl6a Psmd6 Gstp1 Slc25a25 Slc25a33 Rps10 Atp6v0b Fos Psma2 Cpeb4 Dhrs11 F3 Tbca Mrps23 Fmo1 Cnn3 Polr2g Lrp2 Use1 Palm2akap2 Sult1c2a Cox7b
Ppp1cb Erlin1 Cdkn1a Defb1 Impact Psme1 Rps8 Hnrnpm Pold4 Hexa C1qbp G6pc1 Acy1 Csad Dohh Ndel1 Gsta2 Nfe2l2 Ugp2 Pdzk1ip1 Fgf9 Arid2 Mdh2 Ntmt1 Psma6
Chkb Pgcka1 Dram2 Ndufb8 Akr7a3 Gdf15 Gnpnat1 Dlg1 Calm2 Sft2d1 Slc39a8 Umod Rheb Rps11 C1h11orf58 Tnfsf12 Hspa8 Tbce Atp5mc3 Tmem150a Ripk4 Mgmt Bola3 Ugdh Gem
Selenof Stmn1 Egr1 Irf2bpl Fbp1 Crem Lrpprc Ran Plpbp Cltrn Timm23 RGD1564906 Rpl6 Ifngr1 Hspbp1 Mtarc2 Nubp1 Chchd3 Ptcd3 Minpp1 Zfp354a Slc22a12 Galnt11 Ldhal1 Lmcd1
Clk4 Cubn Tst Ldha Ap2m1 Agrn Thnsl2 Amacr Txndc15 Thada Rps5 Sar1b Nlgn2 Arf4 Klk1b3 Ppp1ca Phb2 Cct2 Ppa1 Cdc50a Cth Herpud1 Per1 G0s2 Bkgd
Gpm6a Anxa1 Rin2 Hikeshi UGT1A6 Plat Tpt1 Tsc22d1 Echdc2 Emc3 Snx5 Tfam Pacsin2 Anpep Btg2 Pnpt1 Ctsl Glul Skic8 Cxcl11 Rida Zfp36l2 Pcbp1 Rbp1 Igfbp3
Tmem51 Decr1 Klf4 LOC690109 Psph Dnaja2 Hdip1 Mgst1 Khk Rps3a Klf6 Abcb6 Haao LOC685548 Pck1 Sertad1 Etnk1 Txnip Acadl Rab17 Ppp1cc Mapk6 Cops4 Trappc6a Hao2
Cebpd Gpx3 Snx6 Swi5 Mrps33 Sod1 Grhpr Jun Hspa5 Gal Tuba1b Prodh2 Mpc1 Rps17 Prpsap2 Dstn Adamts1 Eif2s2 Psmb7 Kifc1 Uqcrc2 Tmed2 Pnrc1 Rbbp7 Rnf128
Eef1b2 Psat1 Depp1 RGD1563521 Lypla1 Klc4 Ifrd1 Fmc1 Grpel1 Slc25a4 Sephs2

Down-regulated or lower (289):
Aadat, Abca2, Abhd14b, Acaa1b, Acaa2, Acadm, Acadvl, Acat1, Acd, Acly, Acsm2, Acss2, Adi1, Adora3, Adss2, Agxt2, Aifm1, Ak3, Akr1a1, Akr1b1, Alas2, Alcam, Aldh3a2, Amfr, Ankrd13c,
Anp32a, Arl2bp, Aspa, Atp5f1a, Atp5pb, Atp5po, Atp6ap2, Atp6v0e2, Babam1, Bag6, Bckdhb, Bckdk, Bri3, Bsg, C13h1orf116, Calm3, Calml4, Cavin3, Cbx6, Ccdc47, Ccng1, Cd74, Cdipt, Cela1, Churc1,
Cisd1, Clcnka, Cmtr1, Cnpy3, Coa5, Col4a5, Commd8, Coprs, Cops9, Copz1, Coq7, Cox14, Cpd, Crat, Crtap, Cryab, Cryz, Ctdsp1, Ctsh, Cuta, Cwc27, Cxcl12, Cxxc5, Cyb5a, Cycs,
Cyp4a8, Cyp51, Dab2ip, Dao, Dcxr, Ddc, Ddx27, Dhrs1, Dio1, Dpp4, Dpp7, Dus1l, Dusp7, Dynll2, Echs1, Eef2, Egf, Egln1, Eif4g2, Emc6, Epcam, Eps8, Esd, Etfb, Fads1,
Fahd2a, Fbln5, Flna, Fn3k, Folr1, Fth1, Furin, Fxyd2, Gabarap, Gatm, Gc, Gclc, Glb1, Glmp, Gnb1, Gng13, Gnptg, Grn, Gstm1, Gsta3, Gstt3, Gucy1b2, Guk1, Hand1, Hddc3, Hibadh,
Hmga2, Hnrnpk, Hsbp1, Hspe1, Iah1, Ibsp, Igfbp5, Ilk, Inmt, Isyna1, Ivd, Kank1, Kcna2, Kdelr1, Kiaa1191, Pnp, Kmo, Krt7, Lamp2, Lgals3bp, Lmbrd1, LOC100910973, LOC103690178, LOC302085, Lrpap1,
Ltbp4, Macrod1, Manbal, Map4k3, Marcks, Mbd3, Mecom, Med25, Mgat3, Micos10, Mpnd, Mpst, Mrfap1, Mrpl11, Mrpl15, Mrpl21, Mrpl27, Mrpl9, Mrps12, Mrps30, Msmo1, Msrb1, Mxd4, Ndufa10l1, Ndufa3,
Ndufa5, Ndufaf8, Ndufb10, Ndufb11, Nid2, Ninj1, Nme1, Nme2, Nnt, Nop53, Nptxr, Nrep, Nudt16l1, Nudt7, Odc1, Olfml1, Os9, Osbpl9, Oxa1l, Pabir1, Pah, Pcca, Pccb, Pcolce, Pdzd11,
Perp, Pgrmc1, Pklr, Plac8, Plau, Plbd2, Pmm2, Pmpca, Podxl, Polr2f, Ppp1r1a, Ppp2ca, Ppp2r1b, Prph, Prss8, Psmd13, Psme2, Pttg1ip, Puf60, Pxmp2, Rab29, Rbis, Retsat, Rnf5, Rnpep,
Rpl10a, Rpl12, Rpl29, Rps20, Rps6, RT1-Da, Rtl8a, S100a1, S100a4, Scnm1, Sdf4, Sec11a, Selenop, Sephs1, Septin4, Sert1, Sft2d2, Slc19a1, Slc22a18, Slc22a2, Slc25a10, Slc25a30, Slc27a2, Slc4a4, Slc6a18,
Slc6a8, Smpd1, Sod2, Son, Sparc, Spp2, Src, Stat3, Stmp1, Suclg1, Sumo3, Tacr1, Tagln, Taldo1, Tceal9, Tcp1, Thap3, Tln1, Tmed10, Tmem256, Tmlhe, Tmpo, Tnc, Tnfsf13, Tns1,
Tpm4, Tprg1l, Trappc1, Trim28, Txn1, Ubl4a, Upb1, Uqcrh, Vdac2, Vdac3, Vkorc1, Ybx3, Zfp541
